Organism: Homo sapiens
Source: Harmonizome dataset LINCS L1000 CMAP Chemical Perturbation Consensus Signatures
Set type: small molecule perturbation
Association: gene-small molecule associations by differential expression of gene following small molecule perturbation
Measurement: gene expression by L1000 assay

Increased expression (171):
FBRS, EPCIP, EIF3G, SH3GL1, TAGLN, NOX4, ARHGAP1, RITA1, DENND2B, SF3A2, B3GNT4, CNN1, PI3, TRIM29, COX16, FNDC4, APEX2, WSCD1, STXBP2, SARS2, ITGB2, TENM4, ZFP36L1, SCN1B, NPY,
TP53, MAP3K20, GPX1, PPP3CC, GPR32, NACC2, ACP6, ABCB7, RPS28, LGALS1, DALRD3, ARID5A, YJU2, HCRT, CDH6, ZFP2, VASH1, TFEB, BABAM2, POLRMT, ABHD14A, TMEM115, TXNRD2, PRKCA, PCIF1,
HES2, GRK4, BCL7A, STS, CDK6, NISCH, GRK3, RPH3A, CLCN4, SGF29, BLM, SLITRK5, EFHD2, BMP2, PEX10, LSM14A, PARP8, SPATA20, AP4M1, CX3CR1, GTF3C2, IGFBP6, LINC01565, LCN2, GPX4,
WDR18, KCNJ16, PTDSS2, VPS51, SYTL2, ZNF85, TNIK, LMOD1, HGS, PRDM16, PNMA2, SORBS3, NOC4L, HOXA6, GTF2IRD1, FHIT, MPP3, SOCS7, ZNF335, CRLF2, AKAP4, TUBB4B, PDE5A, SLC44A4, SCLY,
TCP10L, AQP4, FAM168A, RNF220, BIK, BRINP1, CNNM3, SURF2, NUDT7, CLSTN2, DDX31, FANCA, BCS1L, SPPL2B, RIN2, CNGA3, DOLK, SPATA6, SACS, SH2B2, TSPAN12, OXTR, SLC12A4, NUDT18, HDHD3,
RUNX2, BBLN, B3GAT1, PSRC1, HACL2, HGH1, JMJD4, URB2, DEAF1, SPI1, DNAAF5, UQCRC1, MMP24, SNX17, RENBP, EFEMP1, CAMKK2, SPOCK1, GATD3, SHARPIN, RASSF8, PMPCA, KIR2DL1, TECTA, TMEM177,
SPRING1, FZD1, CDH16, SMARCD1, GRM1, NEUROD6, P2RX2, TLN2, LRRN3, MAZ, S100A9, RERGL, ICOSLG, SLC25A16, SFXN1, SLC52A2, XAB2, BRINP2, GRWD1, TMEM223, KCNJ3

Decreased expression (186):
RBM6, RBM5, CALU, SDF2L1, HSP90B1, SEC62, THAP9-AS1, PDIA4, RPL30, ERBB3, TFG, PIK3R3, MPC2, ANKS1B, EFCAB14, ENPP2, DNAJB9, RSRC2, PDIA3, CD200, MCM2, BTN2A1, KDM7A, CSGALNACT2, LAMB1,
SLC35B1, TOB1, MTO1, DLX5, LRP12, RMND5A, EIF1B, GNS, TTC17, RIOK2, PPID, TDP2, MAP9, HIBCH, HERPUD1, TJP1, RBM4, BNIP2, SEC24D, PSAT1, GNG12, TMEM59, PELI1, EZH2, SERPINA6,
BTG1, STX18, SLC33A1, SCFD1, ATG3, ZNF75D, SLC25A5, BTN2A2, KHDC4, ITM2C, SNRK, FH, KRCC1, AP3B1, SEC23IP, FKBP2, FIP1L1, EML2, CCS, HDHD5, GABBR1, BET1, PDIA6, RANBP9, LRPAP1,
LONP2, PDYN, TMEM39A, TAF12, MEST, BAHD1, MAGOH, SKAP1, WASHC5, HSPA5, CFAP20, RTCA, PI4K2A, WIPI1, YIPF5, MYLIP, RAD23B, ULBP2, GCC1, RPL19, TENT5C, MARK3, STAT3, ACOT13, SMPD3,
MAGEA11, PHKB, FCMR, ZNF667, PTPRR, RPS20, NASP, MICAL3, RNF13, GLS2, NFYA, QTRT2, RABGGTB, LILRB5, UBE2V1, HSP90AB1, ETFDH, ZNF165, GRHL2, RAB3GAP1, ATP5IF1, IFT20, IL12A, IVNS1ABP, CRELD1,
CRYZ, ZNF814, KLKB1, B4GALT4, SEC61B, TEAD3, BAG3, UQCRC2, VCPKMT, TMEM40, FETUB, PEG3, CACYBP, MMP19, PAPSS1, RPL36AL, MANF, SSR1, KAT6A, TNPO3, PGR, HSPA13, OSBP, CRELD2, HOOK1,
SLC35A5, GOLGA5, MTMR4, NUDT2, EDRF1, ALAS1, GSTA1, MXD1, KLF6, RAB21, MMP26, PDE8A, ABCG1, ZNF10, SNAI2, PUM1, IGF2R, DUSP11, SLC6A16, MXI1, NRBF2, SRSF4, GMFG, RFX3, NOAZFP,
COL15A1, TM2D1, UPF3B, ZNF227, SERPING1, ECI2, SSR4, KCNK2, PKLR, TAF1A, UGT2B15

Set: BRD-K97236134
